Organism: Rattus norvegicus
Source: Enrichr library TG GATES 2020
Set type: genes differentially expressed in rat or human cells and tissues after a compound
Resource: https://toxico.nibiohn.go.jp/english/

Genes (111):
MFAP1B Psat1 Hnrnpa1 Chek1 LOC100909928 Mtmr7 Slc16a6 Nusap1 Edil3 Melk Sik3 Prkab1 Siae Pla2g2a Snd1 Ddah1 Mrps33 Ca5a Ptprf Steap3 Fam111a Cyp51 Arhgap11a Lss Tnfsf13
Ttc13 Entpd5 Tcf19 Rcan1 Tap2 Epha3 Rnase12 Fmo2 ZMIZ1OS1 Gpam Scd Actn1 Hmgcs1 Thrsp Cd163 Tk1 Fat1 Rnf144a Emc1 Pklr Dlst Cyp8b1 Sardh Foxm1 Mcm6
Tstd3 Tubb5 Fasn Trib3 Taf11l1 Acat2 Col1a1 Depdc1 Cnot9 Kctd6 Idi1 Herc3 Cpt1a Cpsf7 Appbp2 Tbl1x Tfrc Hnrnpd Cars2 Col5a2 Sack1d S1pr2 Acsf2 Bcl6 Sparc
Brcc3-ps7 Gramd4 Cdk14 Lcmt1 Cry2 Thnsl2 Saxo6 Aldh1b1 Gys2 Phlda3 Prim1 Ncln Rpa1 Atg10 Hamp Timeless Fitm2 Aldh1a7 Tom1l2 MCHM2 Pbk Irf2bpl Gcnt2 Dhdds Wdr89
Asph Sfpq Myadm Adamtsl2 Acox2 Mgll Top2a Chchd7 Laptm4b Il1rn Dcakd

Gene set: 24hr ciprofloxacin
